Gene list: Repaglinide
Species: Homo sapiens
Database: Harmonizome dataset DeepCoverMOA Drug Mechanisms of Action
Link: https://pubchem.ncbi.nlm.nih.gov/compound/65981
Set type: drug perturbation
Association: gene-small molecule associations by differential expression of gene following small molecule perturbation
Measurement: protein expression by mass spectrometry

High expression (99):
ZNF274, COL17A1, DUOX1, BCOR, GREB1, ALDH1L2, SNRPC, USP27X, GLMP, SLC16A6, TOR1AIP2, OSBPL1A, AKNA, PCBD1, SLC39A3, ZNF205, SFXN4, TNNC2, FAM241A, TRAIP, NMU, MYBPC2, COQ2, COL1A1, IGFN1,
MROH6, DUS2, NEMP2, SUPT7L, RPS21, CENPK, GPSM2, FRMPD3, ATXN7L3B, UPP1, C2orf42, RWDD1, GMCL1, COX16, C2CD2L, SET, HOXA10, PRMT2IP, AZIN1, POLR1H, BMP8A, GXYLT1, TOX2, RAP1GAP, DENND5A,
NOP10, RNF115, TREX1, HAUS7, ZNF362, RPL36A, POLR3K, CCDC102A, PCBD2, GPT2, BBS10, ZNF22, GJC1, G2E3, CENPP, HRAS, MT2A, CLNS1A, IFITM3, ARL6IP6, RASSF3, BAG4, TRIM39, ZMAT3, MT1F,
LYRM7, HIPK2, EPG5, COX4I1, CHCHD4, ZEB1, PTBP1, SCMH1, RAB6D, CCNYL1, PTPRU, TPST2, MID2, ELF4, PDSS1, HMGB3, SLC25A23, PBX3, HCFC2, ATL1, C6orf136, ACY1, ANKRD46, ACTBL2

Low expression (100):
ZG16B AZGP1 GRHL1 PIP ANKRD36 EPHA4 SCNN1A SPPL2B ZNF567 CPPED1 FBXO17 LIPH PHLDA2 FTL ABHD3 FAM120C TMEM59 PREX1 C2CD4C H2AC18 SLC66A2 FAM219A KIAA0513 NECTIN2 ABCB11
CHN1 MYLK MTHFD2L MPZL2 RPL26 ABHD17C MAGEA6 IRF9 TMEM208 FAM241B MISP3 SLC29A2 SPSB3 PLCB4 NOTCH3 PLIN2 TRIM62 ZBTB12 ZNF92 MSANTD4 RPGR CPTP CEBPZOS MPDU1 FABP6
TACSTD2 RASSF2 PLEKHA7 TMCC3 TMC6 PXDN HPCAL4 TSPAN33 CYTH3 FAT3 MYOM3 MAP3K11 CNEP1R1 EPB41L1 ABITRAM HMOX1 CSGALNACT2 SLC6A8 VWA5B2 SON DOCK4 ATOX1 MKRN3 CR2 KLHDC8B
WDR20 ISL2 BPTF ZNF319 LRIG2 UQCR10 AP1S2 FN1 UBAP1 ARHGEF40 ZNF691 KDELR1 C7orf25 FDFT1 ZDHHC8 LYRM1 SHROOM3 LIPA ICAM5 CAPZB RNF220 IRX4 BTBD3 MAP2 DOLPP1
